Gene set: Sequencing Rrm2 Overexpressing Pc-3 GSE117923 1
Species: Homo sapiens
Database: Enrichr library RNAseq Automatic GEO Signatures Human
Study: GSE117923
Set type: genes differentially expressed between conditions of a GEO RNA-seq study

Up-regulated or higher (250):
ABCC5, ABHD12B, ABI3BP, AC004980.7, AC240274.1, ADGRF1, AGR2, AHNAK, AHNAK2, AK4, ALDH3A1, ALDH3A2, ANKRD29, ANKRD36C, ANO1, ANTXR2, ANXA10, APOBEC3C, APOBEC3G, ARHGAP29, ARLN, ATG16L1, ATRX, ATXN3, B3GALT6,
BAG3, BCL2L1, BCL6, BMPR1B, BNIP3, BRINP2, C13orf42, C22orf46P, C2CD2, C5, C5orf46, CABLES1, CACNA1A, CACNG8, CADM2, CAMK2B, CAPN2, CCDC9B, CCN3, CCNJL, CD164, CDC25B, CDCP1, CDH11, CDH7,
CFAP44, CHRM3, CLCN1, CMTM7, CNTNAP3, CNTNAP3B, CNTNAP3P2, COL4A6, COL5A2, CRABP1, CSPG5, CSTB, CTD-2311M21.2, DCBLD2, DDX3X, DKK1, DNTTIP1, DPP4, DUSP4, DUSP6, EDEM1, EGLN1, EML6, EMP1, ENO2,
ENOSF1, EPHX1, ETV1, FAM131B, FAT1, FBN1, FCGR2A, FGFBP1, FLNB, FOXA1, FRMD3, FZD4, FZD8, GABBR2, GABRP, GALNT4, GBA1, GBA2, GLUL, GOLGA8A, HAS3, HERC2P3, HEY1, HHLA1, HIVEP2,
HIVEP3, HNRNPM, HOXA13, HOXB13, HPGD, IFIT1, IFIT2, IFIT3, IGFN1, IL37, IRS1, ITGA1, ITGA6, KAT2B, KAT6B, KCNN4, KIAA0040, KLF4, KLF5, KRT20, KRT75, LMLN, LNP1, LOXL4, LPAR1,
LPIN2, LRATD1, LRRK1, MAL2, MALL, MAP1A, MAT2A, MGAT5, MSMP, MUC5AC, NBPF1, NCKAP1L, NCOA5, NDRG1, NEBL, NEFL, NET1, NGEF, NOX5, NPAS2, NR2F2, NRG2, NTSR1, OAS1, ONECUT3,
OTULINL, P2RY2, PBX1, PDE1C, PDGFRA, PECAM1, PFKFB4, PGK1, PGM5, PGM5P2, PHACTR3, PIEZO2, PKIB, PLPP3, PNMA1, POFUT4, POLR1A, PPFIA4, PPM1H, PPP1R10, PRDM8, PRICKLE1, PRMT6, PRSS3, PTGER2,
PTGFR, PTPRM, PXN, PYGB, RAB27B, RBM15B, RBPMS, RDH10, RELN, RGP1, RIMKLA, RNF182, ROBO4, RP1L1, S100A4, S100A6, S100P, SCARA5, SCGB3A2, SCN4B, SEMA5A, SERPINB8, SERPIND1, SHC4, SHH,
SHISA3, SIDT1, SLAMF7, SLC12A2, SLC16A9, SLC20A1, SLC38A1, SLC44A3-AS1, SLC5A3, SLC7A11, SNTB1, SORL1, SOX9, SPARC, SPRY1, SPRY4, SPTLC3, SPTSSB, ST3GAL1, SULF2, SYNJ2, SYT17, TBXAS1, TENM4, TFF1,
TFF2, TGFBR2, TIMM50, TMEM127, TMEM131, TMEM158, TMEM200C, TNFRSF21, TNS4, TRABD2B, TTC6, TXNRD1, WFDC3, WNT5A, WSCD1, WWTR1, ZBTB40, ZNF252P, ZNF302, ZNF320, ZNF347, ZNF600, ZNF677, ZNF827, ZP3RP

Down-regulated or lower (250):
SPAG5 IL32 PARP12 MAP3K9 G0S2 GPR160 MBNL3 RUMY1 NEDD9 IGF2 CENPE SMOC1 TGFBI TP53I11 IRF6 HERPUD1 PPFIBP2 DNAJB6 MAPK13 SCG5 IL1A TSPAN2 SAA2 CKAP2 DMBT1
TC2N PPIF EPS8L1 MUC6 MGAT4A GCNT1 GRHL2 WEE1 GLB1L2 CTDSPL DYSF SLC6A11 ASS1 AP1M2 HJURP CGN LPCAT2 CDH1 PDIA4 SP8 DENND1C EFEMP1 TSPAN18 PADI2 CNTNAP2
SYK COG6 IFFO2 TFPI2 CASP14 ACOXL RFTN1 LCN2 TNFAIP2 HES1 ARRDC4 PLAU RFLNB MARVELD3 ZNF516 ANOS1 CFB NECTIN4 CCDC71L GPRC5A MDFI ARHGAP8 CLDN7 MYO5B TPM1
PTK2B CYB5R2 PID1 PDLIM5 PTTG1 THBS1 DTX4 NUSAP1 DSE TAF1D EPAS1 TTC9 ATP2C2 CXCL1 IL11 ESRP1 CDCA8 LCP1 CDKN3 SACK1F TUFT1 KLK5 PTAFR HOOK1 SRPX2
CYP1A1 TMEM40 PODXL STS SAA4 CPAP C3 MMRN1 MAD2L1 P4HA3 NEK2 UBE2H TUB UBAC2 LYPD6B PTN GBP1 LDAF1 EPCAM CDK1 HSPA5 CSGALNACT1 IGFBP3 KIF20A S100A9
EHF CCDC33 CDK15 NCAPG2 ANXA3 ACSL1 CCNA2 NAMPT EGFR HCLS1 CDS1 RBMS2 EYA2 CDCA5 DAPP1 DLGAP5 TMEM125 MACC1 SPINT1 CCDC80 TENM2 HEPHL1 ATF3 INAVA PAWR
PDIA5 BSPRY COG5 BUB1 STEAP4 KRT7 LITAF LAD1 RP11-529K1.3 TINAGL1 ITGB6 EPB41L3 IL24 GALNT3 CXCL5 MICAL2 CDC50B OVOL1 DUSP1 SLPI PARD6B S100A14 PLAC8 YPEL2 ATP1B1
CXCL8 SPOCK1 MB CCN1 TACSTD2 CA2 SAT1 VCAN PROSER2 CLMN GREM1 ADAP1 SDC2 GAS2L3 LAMC2 CCBE1 NHS TXNIP B4GALT1 ANLN ROS1 HMGB2 RAB3B RRM2 MGAM
COXFA4L3 ADAMTS6 KIF2C JPH1 SLC25A37 CDA INSIG1 PDP1 CDH3 ENPP5 PROM2 EPGN MAP7 UGCG AURKA EXT2 SAA2-SAA4 VEGFA NAMPTP1 PTGFRN SRPX CTNNAL1 SPRR2D CXCL16 CYP1B1
CH17-296N19.1 SAA1 IGSF3 TGM2 PLEK2 BMS1P7 MME ANKRD1 PTGES PIM1 BIRC5 SERPINE1 SCML1 MAL RUNX2 ALPK3 CMTM4 CXCL6 IL6 S100A8 BUB1B TGFB2 CD24 FBP1 SLC43A3
